CPC003 HCC515 24H-hexamethylquercetagetin-10.0
Homo sapiens, Enrichr library LINCS L1000 Chem Pert

Set type: genes differentially expressed after treatment with a drug or compound
Resource: https://clue.io/

Up-regulated or higher (32):
SNHG20, LSM14A, TEAD3, CHRNG, MARS1, ARMH3, NFKBIE, KBTBD11, KCNK15, ABCC8, KCND3, PPID, ARRB2, RASA1, PTPN13, CCKBR, IQCH, NFIB, PAGR1, BMAL1, CDKN2A, ZFAND5, ALDH7A1, PRAF2, AHCYL2,
FERMT2, PRR5, ABCC6, ADRA1A, IGHM, TBC1D1, AGO2

Down-regulated or lower (41):
- PSMB10 (proteasome 20S subunit beta 10)
- SLC22A1 (solute carrier family 22 member 1)
- C1orf21 (chromosome 1 open reading frame 21)
- CACNB1 (calcium voltage-gated channel auxiliary subunit beta 1)
- UBE3B (ubiquitin protein ligase E3B)
- ATG3 (autophagy related 3)
- ARHGAP25 (Rho GTPase activating protein 25)
- BSPRY (B-box and SPRY domain containing)
- CDC14B (cell division cycle 14B)
- IDH1 (isocitrate dehydrogenase (NADP(+)) 1)
- ATP5PF (ATP synthase peripheral stalk subunit F6)
- ABCE1 (ATP binding cassette subfamily E member 1)
- CDC14A (cell division cycle 14A)
- AKR1C1 (aldo-keto reductase family 1 member C1)
- DDX19A (DEAD-box helicase 19A)
- ARHGAP35 (Rho GTPase activating protein 35)
- CHD8 (chromodomain helicase DNA binding protein 8)
- ZNF821 (zinc finger protein 821)
- BEX4 (brain expressed X-linked 4)
- ISYNA1 (inositol-3-phosphate synthase 1)
- ENPP1 (ectonucleotide pyrophosphatase/phosphodiesterase 1)
- ATF4 (activating transcription factor 4)
- GATA3 (GATA binding protein 3)
- CASK (calcium/calmodulin dependent serine protein kinase)
- ADAMTS8 (ADAM metallopeptidase with thrombospondin type 1 motif 8)
- DPF2 (double PHD fingers 2)
- ASS1 (argininosuccinate synthase 1)
- CYLD (CYLD lysine 63 deubiquitinase)
- DSC3 (desmocollin 3)
- ASAP3 (ArfGAP with SH3 domain, ankyrin repeat and PH domain 3)
- ANKRD36BP2 (ankyrin repeat domain 36B pseudogene 2)
- CASKIN2 (CASK interacting protein 2)
- CDK16 (cyclin dependent kinase 16)
- CASP1 (caspase 1)
- ATXN10 (ataxin 10)
- CAPN10 (calpain 10)
- OGDH (oxoglutarate dehydrogenase)
- IDH2 (isocitrate dehydrogenase (NADP(+)) 2)
- DNAJC6 (DnaJ heat shock protein family (Hsp40) member C6)
- MAP3K11 (mitogen-activated protein kinase kinase kinase 11)
- CEP97 (centrosomal protein 97)
